# Trim28 knockout mouse GSE32224 sample 2034

Organism: Mus musculus
Source: Enrichr library Gene Perturbations from GEO
Set type: genes differentially expressed after knockdown, knockout, mutation or overexpression of the named gene
Resource: http://www.ncbi.nlm.nih.gov/geo/

Up-regulated or higher (282):
Acadm, Actb, Actg1, Aldoa, Ap3b1, Arhgap25, Arhgap45, Arhgdib, Arhgef1, Arpc1b, Atp1a1, Atp5f1b, Atp5po, Atxn2l, B2m, Bach2, Bcl2a1b, Bcl6, Brd2, Btg1, Btla, Capzb, Ccdc88b, Cct7, Cd2,
Cd200, Cd3d, Cd5, Cd82, Cdc25b, Cdyl2, Chaserr, Chchd10, Chd3, Chd4, Clic1, Cnn2, Cnppd1, Coro1a, Cotl1, Cox4i1, Cpsf7, Crip1, Crlf2, D10Bwg1070e, Dad1, Dazap1, Dazap2, Dcaf11, Ddit4,
Ddt, Ddx17, Ddx5, Def6, Dgka, Dhx30, Dhx34, Dop1b, Dusp2, Eef1a1, Egr2, Eif3g, Eif4g3, Elob, Erdr1x, Ets1, Evl, Fasn, Flna, Fmnl3, Frmd8, Fth1, Fxyd5, Gapdh, Gfi1,
Gimap6, Glipr1, Gm10653, Gm5069, Gm6498, Gmfg, Gpr171, Gramd1a, Gramd1b, Grap, Grcc10, Gstt2, Gstt3, Gtf2f1, H2-D1, H2-K1, H2-K2, H2-Q2, H2-Q4, H2-Q5, H2-Q7, H2-T23, H2-T27, H2az2, Hcls1,
Hdac1, Hdac7, Hnrnpu, Hsd17b4, Hsp90ab1, Hsp90b1, Hsph1, Hvcn1, Icos, Ier5, Ifi27l2a, Ifngr1, Ighm, Igtp, Ik, Ipcef1, Irag2, Itgb7, Itk, Itm2a, Jak1, Junb, Klhl6, Laptm5, Lars2,
Lat, Lck, Lcp2, Lemd2, Limd2, Lime1, Lrrc58, Lta, Ltb, Ly6c2, Ly6d, Ly6e, Ly6k, Lypla2, M1ap, Malat1, Man1a, Mapk8ip3, Mat2a, Mbd1, Mcl1, Mdh2, Mical1, Mif, Mknk2,
Ms4a4b, Ms4a6b, mt-Nd4l, Myh9, Myl12b, Myl6, Myo1g, Myo9b, Ndfip1, Ndufa13, Neat1, Neurl3, Nfkbia, Ngdn, Nr4a1, Nr4a2, Nup210, Pakap, Park7, Pbxip1, Pdcd1, Pfn1, Pgpep1l, Phc2, Phlda3,
Pisd-ps3, Pitpnm1, Pkp3, Plekhg2, Prkcsh, Psmb4, Psmd3, Psme1, Ptk2b, Ptpn18, Ptpn22, Ptprcap, Rac2, Raly, Ramp3, Rbm42, Resf1, Rgs10, Rn18s, Rn28s1, Rnf149, Rnpepl1, Rpl11, Rpl13, Rpl23,
Rpl30, Rpl38, Rplp0, Rplp1, Rplp2, Rps12, Rps2, Rps23, Rps27, Rps27a, Rrp1, Rsrp1, S100a9, S1pr1, Saraf, Satb1, Sec24c, Selenop, Sema7a, Sla, Septin9, Sh3bgrl3, Sharpin, Shisa5, Sidt2,
Sirt7, Skap1, Slc39a7, Slc3a2, Slfn2, Snapc4, Snrnp70, Snx20, Socs1, Son, Spn, Sprr2a1, Sqstm1, Srebf1, Srgn, Srrm2, Stat3, Stk17b, Sun2, Syvn1, Taf1c, Taldo1, Tcof1, Tcrb-J, Tdrd9,
Tecpr1, Tent5c, Tesk1, Tle4, Tmc6, Tmed9, Tmsb10, Tmsb4x, Tnfrsf18, Tnfsf8, Lcp1, Tpm3, Tpm4, Traf1, Traf3ip3, Trbv13-2, Trim55, Trp53inp1, Tspan13, Tuba1c, Twf2, Ubb, Ubc, Usp7, Vps28,
Vps37b, Vsir, Wdr1, Zap70, Zfp985, Zfp987, Zyx

Down-regulated or lower (318):
Mcm5, Eif1ax, Rpl32, H4c1, Rps19, Rps8, Atp5mc3, Cox5a, Tomm5, Eif3i, Slbp, Mcm3, Gm13777, Rpl27a, Zfas1, Rps13, Mrps33, Polr2g, Cops9, Snrpd2, Rps15a, Ppid, Cd6, Magoh, H4c4,
Uqcr11, Gsto1, Eif3k, Chchd2, Psma7, H4c14, Lsm8, Bola2, Rpl28, Swi5, H2ac20, Timm13, Rpl27, Ppp1r14b, Mrpl36, Hnrnpab, Eif5a, Hint1, Tmem109, Prelid3b, Pdcd5, H2ac23, Tubb5, Cox7b, Sod2,
Ap1s1, Mrps28, Sod1, Ndufc2, Rpl41, Fkbp3, Pgam1, Rpl15, Mcm7, Sumo2, Rbmxl1, Mrpl20, Cd52, Uqcr10, Aurkaip1, Nsmce4a, Hmgb1-rs17, Ankrd13b, Mrpl42, Polr2k, Sumo1, Fbl, Psma5, Snhg3, Pold1,
Ccnd2, Nudt19, Pfdn2, Ldha, A430005L14Rik, Atp5pf, Npm1, Cox6c, Nol7, Mcm6, Rpl3, Pcbp1, Rps25, Epop, Uqcc2, Ndufb9, Tpt1, Rpl13a, Tnfrsf4, Rpl35, Orc6, Nop10, Rps3, Mcm4, Tipin,
Mcm2, Dut, Elof1, Rpl8, H2az1, Myl3, Rpl7a, Pcna, Gm6607, Rangrf, Rps21, Gm12191, Hsp90aa1, Rps28, Rab5if, Sec61g, Pop5, Naf1, H4c6, Ssrp1, Ndufb2, Btf3, Ccl4, 1110006O24Rik, Hspe1,
Ppa1, Snora3, Nucleolin, Cox17, Rps16, Slirp, Coxfa4, Naca, Anapc13, Timm23, Nifk, Atp5mf, Rbis, Ndufb8, Crtam, Mrpl14, Dbi, Snrpg, Ptma, Gpx1, Mrps6, Nup85, Atp5f1c, Eif3m, Rpl5,
Hmgn1, Uqcrfs1, Atp5f1e, Txndc17, Uck2, Ptprz1, Spry1, Mrpl55, Hspd1, Vdac3, Psmb1, Fh1, Bola1, Cfap298, Hddc2, Lsm7, Prdx1, Atp5mc1, Vdac1, Nop58, Rps9, Rps17, Dek, Psmb3, Cisd1,
Phgdh, Ndufb6, Glrx3, Rgs2, Dnttip2, Polr2l, Snrpe, Rps3a1, Acsl5, Ran, Rpl36al, Rpl36a, Rpf2, Ola1, Rpl19, Imp3, Lig1, Rpl26, Rps10, Phf5a, Erh, Romo1, Eef1g, Pno1, Ndufa5, Glrx5,
Cks1b, Mtln, Rps11, Rps15, Nme2, Pgk1, Mrpl51, Acot7, Uqcrh, Mcts1, 9530080O11Rik, Rpl7, Lsm4, Snu13, Rpl18a, Prim1, Angptl4, Ndufb10, Gm15032, H2ac10, Usp1, Sdhd, Trim28, Naa38, Ddx39a,
Rps26, Timm10, Pdap1, Hnrnpf, Hprt1, Rgs1, Akr1c18, Rpl22l1, Sem1, Etfb, Mrps34, Rps14, Atp5mk, Mrpl12, Ndufa12, Rpl22, Morf4l2, Sarnp, Rpl12, Timm8b, Rnaseh2c, Alyref, Phf10, Slc25a5, Nhp2,
Rpl10, Uqcrq, Ranbp1, Rps29, Hspa14, Snrpd3, Snrpf, Anp32b, H3f3a, Rps18, Atp5me, Siva1, Timm8a1, Pomp, Nedd8, Rasl2-9, Cdt1, Srm, Bst2, Uqcrb, Rps27l, Rbx1, 2010204K13Rik, Rpl37a, Rpl37,
Rps7, Krtap4-6, Uchl5, Ppia, Txn1, Eef1b2, Prmt1, Dapl1, C1qbp, Mogs, Rps5, Ndufs6, H2ac15, Rpl24, Atp5mg, Rpl35a, Psma6, Ubash3b, Sec61b, Rpl18, Eef1d, Psma1, H2ac4, Gmnn, Prkcz,
Mrpl54, Psma2, H2ac1, Chchd1, 1700073E17Rik, Rpl29, Tusc1, Dctpp1, Rpl10a, Cacybp, Ung, Rps4x, Rtraf, Prelid2, Sub1, H2aj, Rpl34

Study: GSE32224
